# CPC014 VCAP 6H-bl-095-10.0

Organism: Homo sapiens
Source: Enrichr library LINCS L1000 Chem Pert
Set type: genes differentially expressed after treatment with a drug or compound
Resource: https://clue.io/

Up-regulated or higher (55):
APBB2 DYNLL1 CA12 TRAPPC11 ZXDB HLA-F-AS1 PPARG ARHGAP35 ZWILCH CCDC144A CILP CALM1 ZSCAN5A ASMT BTD ATP11B PTPN12 CFAP45 FRMD8 AMDHD2 ZXDC ZSCAN2 ZSWIM1 PLS1 APOE
PRB1 SORBS3 CASP6 AAK1 DDIT4 EDEM3 ZWINT HLA-C CYP2A7 LSM14A ICAM1 ZSCAN18 ABL1 ARID5B BCAT1 GPR161 ZNF586 LOXL1 TRAPPC6A AFM ARHGAP28 ITIH4 CCR1 PNKP PAK6
RASA1 AKR1B1 PTK2B MARS1 BTG3

Down-regulated or lower (41):
FKBP4, NUP133, CDKN2D, ITGBL1, HLA-DRA, PLEKHH3, ADM, GYG2, IFRD1, GFPT1, ZNF148, LARP1, SMNDC1, ZNHIT6, ITSN1, MCM3AP, RBM6, SKIC2, APRT, WASHC3, ZNHIT2, REEP5, ZNF93, ZNHIT1, ZRSR2,
CLK4, KRT4, ABCC6, NR5A2, RAP2A, AKR1C1, AURKA, TSLIG2, AKT1, ZNHIT3, ASF1A, GUF1, EPRS1, CEMP1, LHX1, COLGALT2
